# ethanol DB00898 mouse GSE52644 sample 3475

Organism: Mus musculus
Source: Enrichr library Drug Perturbations from GEO
Set type: genes differentially expressed after treatment with a drug or compound
Resource: http://www.ncbi.nlm.nih.gov/geo/

Up-regulated or higher (278):
Abcg8, Meg3, Cyp26b1, Abcb1a, Xbp1, Abcc3, Asns, Htatip2, Tat, Chac1, Gpt, Cyp2c38, Akr1c19, Creg1, Slc67a1, Tacc2, Cth, Tm6sf2, D630039A03Rik, Creld2, Adss1, Myc, Asl, Kyat3, Mpnd,
Stip1, N4bp2l1, Foxa2, Slc15a4, Acnat2, Ccar1, Por, Slc8b1, Ipmk, 1810053B23Rik, Acot1, Arid5b, Gsta3, As3mt, Ier3, Ces2c, Sgk2, Irf2bp2, Plekhb1, Mgst3, H6pd, Slc2a5, Acot4, Calr, Krt8,
Klf9, Gdf15, Rhod, Ugt2b35, Rapgef4, Slc16a5, Plekhf1, Bsg, Trib3, Herpud1, Abcc4, Hps4, Gsto1, Slc22a26, Mt1, Cyp2c29, Papss1, Higd1c, Sds, Psmc5, Cyp26a1, Plk3, Bach1, Osgin1, Degs1l,
Slc47a1, Ces2a, Ugt2b1, Zbtb16, Pou2af2, Arrdc3, Gadd45a, Map2k6, Nr0b2, Magt1, Nsl1, Zfp36, Chordc1, Gpld1, Cyp2b10, Gadd45g, Rnd1, Ces1d, Maff, Gstm4, Mknk2, Cyp2g1, Gstt3, Ppp1r3b, Cbr1,
Entpd5, Antxr2, Ephx1, Lgals1, Slc43a1, Cyp2b9, Krt23, Pcp4l1, Phlda1, Mfsd2a, Slc2a1, Gga2, Hsp90aa1, Hao2, Slc45a3, Depp1, Plin5, Ccdc107, Cpeb2, Cyp2a5, Hspb1, Hyou1, Gls2, Cyp2c37, Tmt1a2,
Gsta4, Mmd2, Sh3bp2, Fmo1, Ccl9, 2200002D01Rik, Ocln, Rnf186, Acp5, Hspa5, Gstm5, Cyp2a12, Cebpb, Ethe1, Ildr2, Emc10, Cyp3a25, Hexa, Gstt2, Pnp, Tmx2, Retsat, Gstm3, Errfi1, H3c14,
Angptl4, Cenpq, Slc7a2, Socs3, Arg1, Prodh, Cish, Ptgr1, Copg1, Ggt6, Fmo5, Hspa1b, Wsb1, Tmem98, Unkl, Gstm1, Grpel2, Dusp6, Pnp2, Ccn2, Rgs3, Cyp2c54, Dnajb11, Igfbp1, Manf,
Oat, Cyp4a14, Etfbkmt, Cyp2c55, Agmat, Saraf, Ass1, E030016H06Rik, Cyp3a11, Tfap4, Lrrc58, Klf11, Cdk5rap3, Slc6a13, Slc16a7, AI132709, Gale, Phaf1, Aox1, Rhpn2, Slc39a4, Retreg1, Cyp4a10, Acox1, BC048546,
Fcna, Cbs, Gabarapl1, Rexo2, Ttc38, Acot2, Comtd1, Dnaaf4, Gpat3, Fam13a, Klf15, Chka, Blvrb, Mafg, Gadd45b, Slc25a34, Hsph1, Sdf2l1, Gsta1, Ppl, Fnip1, Cyp2c50, 4932439E07Rik, Sdsl, Sqstm1,
Pim3, Mt2, Cyp3a41b, Hspb8, Arhgef37, Rhbg, Hmox1, Pdk4, Acot3, Nmrk1, Ggh, Snhg11, Sult1d1, Irf1, Cyp2b13, Ugdh, Dhrs1, Slc35b1, Pfkfb1, Cyp2c39, 6030422H21Rik, Gck, Arhgef26, LOC100504952, Lpin2,
Gsta2, Selenos, Krt18, Arl3, Egr1, Bcap31, Alas1, Lepr, Colec12, Crebrf, Rpn1, Ddit4, E2f8, Ppa1, Lap3, Onecut1, Dnajb2, Got1, Mpzl1, Tsku, Cyp3a13, Usp2, Pir, Cyp39a1, Mavs,
Sec24d, LOC74457, Cyp4a31

Down-regulated or lower (318):
Nox4, Foxa3, Sbk1, Inhbe, Stab2, Dio1, B3galnt1, Rpia, Nr2f6, Lyrm2, Serpina11, Ttc23, Sdhaf1, Irs1, Gprin3, Pex39, Rbpms2, Nxpe2, Lect2, Adgre1, Amacr, Usp18, D4Ertd298e, Slc17a3, Tent5a,
Fbxo33, Iigp1, Adipor2, Ccdc162, Lppos, Gbp10, Hdhd3, Tgtp1, Hectd2os, Tenm3, Hexim1, Tubb2a, AI594671, 5430404G13Rik, Obp2a, Fabp2, Ndufaf4, Tbcel, Tstd1, Arl2bp, Stbd1, 6030451C04Rik, Abca8a, Camk1d, Ctss,
Phldb2, GM3601, Pmvk, LOC75771, Aox3, Cobl, Sertad1, Cdo1, Shfl, Tmie, Zbtb35, Gpc1, Fasn, Tmem53, Nit2, E430010N07Rik, Slc35g1, Rdh9, Slc16a2, Sdr42e1, Wdr6, Pdk1, Tmtc4, Gpsm2, Lrp10,
Gamt, Nudt18, Tnfsf10, Serpina7, Rnf152, Sucnr1, Timm17a, Glt28d2, Cldn12, Usp46, Dnajb4, D10Ertd709e, Apoc2, Pcmt1, Bcl3, Irgm1, S1pr1, Fgfrl1, Neb, Ginm1, Acbd5, Rdh11, Ugt2b38, LOC102635020, Atp1b1,
BC089597, Inhba, Atp11c, Unc119, Tmem86a, Fgf21, Stap1, Hnrnpa0, Slc22a23, Pnpla7, Paqr9, Zbtb11os1, Nudt2, Cyp7b1, Mpeg1, Mtmr10, Cyp7a1, Sult1b1, Serpina12, Eif4a2, Serpina9, Zkscan17, Pyurf, Snx17, Csnk1g3,
BC021614, Arsg, Tsc22d1, Ppp1r3c, Slc22a7, Lrrc28, C8a, Dnai1, Smagp, Tjp3, 1700012D01Rik, Uqcc5, Gbp6, Klhdc7a, 9630013D21Rik, Cry1, Inpp5b, Snord104, Shtn1, G0s2, H2-Ea, 2410022M11Rik, H2ac18, Slc25a25, Pltp,
Ubxn1, Mup10, Hyi, Kank2, Sipa1l2, Nat8f2, Atp8b1, Mpp4, Apoa4, Zbtb42, Sh3bgrl2, Elovl5, Mmd, Id4, Pgp, Rdx, Ly86, Slc23a1, Sult1c2, Noct, Nek6, Nat8, Dbp, Apcs, Hlf,
Aadac, Gm6682, 4931408D14Rik, Anks4b, Rnf125, Tyw5, Fads2, Coa6, Sqle, Abcg2, Rdh5, Slc3a1, Grem2, Mis12, Scara5, Rarres1, Cdh2, Pgcka1, Fabp5, Asic5, Adgrv1, Igfbp3, Alcam, C1qa, Decr2,
Lrrc42, Inhbc, Alas2, D330040H18Rik, Apol7a, Septin9, Rtn4rl1, Amd1, Crip2, Zfp707, Gm5617, Cald1, Pik3r1, Nlrp6, Chd4, Bcl6, Rabggtb, Mreg, Abcd2, Hgfac, 2900042A17Rik, Ttc39c, Cited2, Inpp5f, Cyp2c23,
F11, Rbp1, Chn2, Hspa1a, Slc41a2, Slco1a1, Gm19966, Gm8801, Pde4b, C6, Mid1ip1, Rtp3, Shld2, Plxnb1, Acsl5, Hmgb3, Saa1, Nr3c2, Slc25a45, Hba-a2, Apol7c, Adcy6, Npm3-ps1, Dct, Olfm3,
Pprc1, AW987390, Ca3, Saa2, Ifi47, Rnf145, Vnn1, Fam25a, Ddx3x, Cd74, Hsd3b7, Sh3pxd2a, Hsbp1l1, Ifi27l2a, Osbpl8, Gtf2b, Iffo2, Nrep, Elovl3, Aqp8, Tff3, Angptl8, Gm15417, Mn1, Ccnd1,
Ugt3a1, Cirbp, Egln3, C4b, Hsd3b5, Col27a1, Actg1, Prkd3, Fmn1, Elovl6, Sco2, Gulo, Prox1, Csrp3, Col5a3, Lin7a, Lncpint, Slc35d2, Susd4, Cela1, G6pc1, Rab32, Fus, Hhex, Gpd2,
Skil, G3bp2, Slc22a30, Cyp2d13, Enpp2, BC024137, Rassf3, 9530067D14Rik, 2810427A07Rik, Bend7, Slc4a4, Spc25, Slc10a2, Gna14, Lpl, Cyp2j6, Slc16a6, A930018M24Rik

Study: GSE52644
